Gene set: PEX26
Organism: Homo sapiens
Source: Harmonizome dataset CM4AI KOLF21J CRISPRi Gene Perturbation Atlas
Set type: gene perturbation
Association: gene-gene perturbation associations by differential expression of gene A following perturbation of gene B
Measurement: gene expression by RNA-seq
peroxisomal biogenesis factor 26. This gene belongs to the peroxin-26 gene family. It is probably required for protein import into peroxisomes. It anchors PEX1 and PEX6 to peroxisome membranes, possibly to form heteromeric AAA ATPase complexes required for the import of proteins into peroxisomes. Defects in this gene are the cause of peroxisome biogenesis disorder complementation group 8 (PBD-CG8). PBD refers to a group of peroxisomal disorders arising from a failure of protein import into the peroxisomal membrane or matrix. The PBD group is comprised of four disorders: Zellweger syndrome (ZWS), neonatal adrenoleukodystrophy (NALD), infantile Refsum disease (IRD), and classical rhizomelic chondrodysplasia punctata (RCDP). Alternatively spliced transcript variants have been identified for this gene. [provided by RefSeq, Dec 2010] (NCBI Entrez Gene Database, 55670)

Increased expression (183):
TUBB8, NUTM2F, PRSS54, CDKN2A, CDS2, HCRTR2, SPRR1B, VWA7, CD1C, NANOS3, CLEC4D, PTGFR, RP1, SLC2A5, MT3, DEFB135, CNR2, GRAPL, TMEM270, OTOP2, AVPR1B, IL2RG, SNTN, MMP20, TREML1,
MUC20, SPDYE11, CD22, BSX, SCARA5, PLA2G1B, LGALS4, TGM6, STOML3, FOXG1, MROH2A, ISLR2, NNMT, SLC19A2, TTF1, TPH1, CCDC83, GAD2, ABCA4, RTP3, GALR2, CRX, SLC23A3, BHLHA9, C9,
SPMAP2, ACE2, LRRN4CL, C15orf62, MYL10, MYPN, PLEKHA3, SLC7A13, H1-6, CZIB, SLURP2, GUCY1A1, TLR8, DNASE2B, LZTFL1, HBA1, CSH1, CXorf65, RAX, OR1A1, PGAM4, CAMP, SCG2, GJA3, SECTM1,
RAB44, TNFRSF19, CLEC3A, SPDYE9, PTCRA, OR52N5, TEKT2, COX7B2, PCDHGA3, POU2AF1, TCP11X2, SLC6A13, PKDREJ, TRADD, SLC6A17, CALHM3, MKRN3, LCN8, CYP1A2, CYSLTR1, CPSF4L, FBXO40, EPGN, KLK5, VMO1,
IL26, PCDHAC2, DAOA, NKX6-1, LGALS12, CLEC1A, CYTH4, MOS, PLCD4, PGR, IBSP, SLC6A20, CALHM1, ZC3H11D, CXCR2, PRSS50, DNAJB13, FITM1, SLITRK6, GMNC, SP100, ACBD3, C10orf120, CLEC7A, TSPAN32,
KIF4B, RFX4, CLCA2, FGF17, GLT6D1, APOL3, NPAS4, OR56A3, IL17REL, BTNL9, ZDHHC18, CCT4, SHF, ZNF664, EFCAB12, C16orf78, PGF, TSPAN9, ARL9, TMEM223, ITIH4, CCDC138, EPHB3, CHIT1, APH1B,
FCRLB, CAPSL, BAIAP2L2, SF3A1, B9D2, ZAR1, VCX3A, NUDT11, SLC22A14, WEE1, CXCR5, ITGAV, DTNB, PPP1R35, ABCA8, ILK, PARD6A, ZNF44, MTMR8, PRR19, COA4, HSP90AB1, ALG9, VAPA, ZNF274,
AKR7A2, VPS29, DHRS7B, ZNF487, GCNA, NPTX2, CEP120, POLDIP2

Decreased expression (92):
TIGD3 AGA-DT CBFA2T3 RAB27B ABLIM3 MICAL2 LOC390937 TTC36 AMDHD1 CHRNG OXER1 HIGD1B PRSS21 CCDC87 FGF8 ASPA DPPA3 KCNJ9 EEFSEC CNTNAP4 TMEM176B HMX3 TANGO2 SLC22A7 GOLGA4
GLIPR1 TAS1R1 DNA2 PEX26 GSG1L FAM177B FRAT1 LTB4R2 DDX3X STYXL2 ATOSA F10 TCEA3 MIA PHOSPHO1 HAPLN2 C3orf80 ABCG8 MORC2 FNDC8 OR2A7 WDR25 ATP5ME AKAP10 CHRM3
UNC119B GBE1 MED14 IGFBP3 RPP14 IVD SLC24A3 ROBO3 RANBP3L ANKRD11 BCAP29 ZNF264 ZNF668 NAALADL2 DLG2 NEK5 UNC13B MOSMO DDX23 PPP2R5A SLC22A31 CSNK1G2 KIF2A USP13 MAIP1
PUDP CHIC1 IPCEF1 MEST PDE4B PHETA1 PEX12 TBX10 PDGFA SIDT2 CA1 APBB2 PLEKHG3 PREX2 ARL10 CLEC16A JAK2
